# BA-16-GI09_0.01uM

Organism: Homo sapiens
Source: Harmonizome dataset NIBR DRUG-seq U2OS MoA Box Gene Expression Profiles
Set type: drug perturbation
Association: gene-drug perturbation associations by differential expression of gene following drug perturbation
Measurement: gene expression by RNA-seq

Dose=0.01uM, Tram-34, Gardos channel, SK41, IK1) Channel Blockers;Intermediate Conductance K(Ca) 3.1 (IKCa1 targeting KCNN4 (Novartis, 656734)

Increased expression (44):
UQCR10, PPDPF, APRT, S100A9, GSTP1, BLVRB, S100A6, TIMP1, NDUFA11, ALPG, LGALS1, RPL41, FAM151B, RPL37A, RPL18A, COX5B, MT1E, RPS27, FAU, TAF10, RACK1, PSMB3, S100A2, RNF181, NDUFS7,
NUDT21, CIAO2B, RPLP1, SSR4, NDUFA13, RPL15, TMEM258, NDUFB9, RPLP2, RPL28, LRRC75A, MBD3L2, COX8A, BATF, MRPL40, RPS15A, HDGF, UBB, COX6B1

Decreased expression (3):
- NFKBIA (NFKB inhibitor alpha)
- RAB39B (RAB39B, member RAS oncogene family)
- AFG3L2 (AFG3 like matrix AAA peptidase subunit 2)

Link: https://pubchem.ncbi.nlm.nih.gov/compound/656734
